Gene set: Genes Down-Regulated In HD Markers In Human Caudate Nucleus (HG-U133B) E-AFMX-6
Species: Mus musculus
Database: Enrichr library HDSigDB Mouse 2021
Study: E-AFMX-6
Set type: gene signatures collected for Huntington's disease research
Resource: https://www.hdinhd.org/

Genes (514):
Aak1, Ache, Acot7, Actl6b, Actn1, Actn2, Actr3b, Adam23, Adamts3, Adarb1, Adcy1, Adcy3, Adcy9, Add2, Adgrb2, Adgrb3, Adora2a, Agap2, Ak6, Ampd2, Amph, Ano3, Ap1ar, Ap1s1, Ap3b2,
Arg2, Arhgap32, Arhgap44, Arhgdia, Arhgef9, Arpp19, Arpp21, Atp1a3, Atp2a2, Atp2b1, Atp2b2, Atp2b3, Atp6v1a, Atp6v1g2, Atp6v1h, Atp8a2, Atrnl1, B3galnt1, B3gnt2, B4galt6, Baiap2, Bcl11a, Bcl11b, Bcr, Bex1,
Bsn, Bspry, Btbd8, Cacna1a, Cacna1d, Cacna1i, Cacna2d3, Cacnb2, Cacnb3, Cacnb4, Cacng3, Cacng4, Calb1, Calm2, Calm3, Caly, Camk1g, Camk2b, Camk4, Camkk2, Camkv, Camta1, Cap2, Cbarp, Ccdc88c,
Cdc40, Cdc42, Cdc50a, Cdh12, Cdh6, Cdhr1, Cdk5, Cdk5r1, Cdk5r2, Cdkn2d, Cdr1, Cdr2, Cgref1, Chgb, Chl1, Chmp3, Chn1, Chrm3, Chst15, Cisd1, Cit, Clasp2, Clcn4, Cnksr2, Cnnm1,
Cnr1, Coch, Crym, Csrnp3, Cx3cl1, Cyp46a1, Cyria, Dach1, Dclk1, Dcph1, Dcx, Ddn, Deaf1, Dennd1b, Dgkb, Dgki, Diaph2, Diras2, Dkk3, Dlg2, Dlg4, Dlgap2, Dlgap4, Dmtn, Dmxl2,
Dnajc12, Dnm1, Dock3, Dpp6, Dpysl4, Drd1, Drd2, Dusp8, Dync1i1, Ecpas, Eef1a2, Egr1, Egr3, Egr4, Elovl4, Eml1, Enc1, Entpd3, Entpd6, Epcam, Ephb6, Etv1, Evl, Eya1, F12,
Fam149a, Fam216a, Fam3c, Far2, Fbxo3, Fbxo41, Fgf12, Fgf13, Fgf14, Fkbp11, Fkbp1a, Fkbp1b, Fnbp1l, Focad, Foxp1, Fry, Fxyd7, G3bp2, Gabarapl1, Gabra1, Gabra5, Gabrb3, Gabrd, Gabrg2, Gad1,
Gad2, Gap43, Gas7, Gde1, Glrb, Gls, Gls2, Gnal, Gnao1, Gnb1, Gnb5, Gng3, Gng7, Got1, Gp1bb, Gpc5, Gpr6, Gpr88, Gria1, Gria2, Gria3, Grin1, Grm1, Grm5, Guca1a,
Gucy1a1, Gucy1b1, Hcn2, Hivep2, Hlf, Hmgcr, Homer1, Hpca, Hpcal4, Hras, Hrh3, Htr2c, Htr4, Icam5, Ids, Ina, Inpp4a, Inpp5a, Inpp5f, Insm1, Ipcef1, Itfg1, Itgb1bp1, Itpka, Itpr1,
Jcad, Jph3, Kalrn, Katnb1, Kcnab1, Kcnab2, Kcnb1, Kcnd2, Kcnd3, Kcnf1, Kcnh2, Kcnip2, Kcnj4, Kcnk1, Kcnq2, Kcnv1, Kif3c, Kl, L1cam, Lamp5, Large1, Ldb2, Lgals8, Lmo7, Lpcat4,
Lpl, Lrpap1, Lrrn3, Lrrtm2, Lzts1, Lzts3, Mad1l1, Magel2, Map2, Map2k1, Mapk1, Mapk9, Mapre3, Mast3, Mbnl2, Mctp1, Mdh1, Me3, Meg3, Mfsd2b, Mia3, Mkrn1, Mllt11, Mmd, Mme,
Mn1, Moap1, Mppe1, Mpped2, Msh2, Mxra7, Myt1l, Nap1l2, Nbea, Ncan, Ncdn, Ndrg4, Ndst3, Necap1, Nedd4l, Nefh, Nefl, Nefm, Nell2, Neto2, Nlgn1, Nmnat2, Npas2, Nptn, Nptx1,
Npy1r, Nrgn, Nrip3, Nrxn1, Nrxn3, Nsf, Nsg1, Nsg2, Ntrk3, Nudt10, Olfm1, Opa1, Opcml, Oprk1, Osbpl8, Pafah1b1, Paip1, Pak5, Pak6, Pcdh11x, Pcdh8, Pclo, Pcmt1, Pcp4, Pcsk1,
Pcsk2, Pde10a, Pde1b, Pde2a, Pdlim7, Pdp1, Pdpk1, Pdyn, Pdzd2, Peg10, Peg3, Penk, Pgap4, Pgrmc1, Phactr1, Phf24, Phlda1, Phyhip, Pi4ka, Pkp4, Plcb1, Plcl2, Plk2, Plppr1, Plppr4,
Ppfia4, Ppp1r16b, Ppp1r1a, Ppp1r7, Ppp3ca, Ppp3cb, Ppp3r1, Prepl, Prkag2, Prkar2b, Prkcb, Prkcd, Prkcg, Prkch, Prmt8, Prr7, Psd, Psd3, Psmc3, Ptprn, Ptprn2, Ptpro, Ptprr, Ptprt, Rab26,
Rab3a, Rab6a, Ralyl, Rap1gap, Rap1gap2, Rapgef4, Rarb, Rasgrp1, Rasgrp2, Rbfox1, Rbfox2, Rbp4, Rcan2, Rfk, Rgs14, Rgs17, Rgs2, Rgs20, Rgs4, Rgs7, Rgs9, Rhobtb2, Ric8b, Rimbp2, Rims2,
Rims3, Rit2, Rnf128, Rnf41, Rnf6, Rnft2, Rock2, Rph3a, Rtn2, Rundc3a, Rundc3b, Rxrg, Ryr2, Ryr3, Sacs, Scamp1, Scg2, Scg3, Scg5, Scn1a, Scn2a, Scn2b, Scn3a, Scn3b, Sec23a,
Septin11, Septin5, Sez6l2, Sh3gl2, Shank2, Sipa1l1, Slc12a5, Slc1a1, Slc1a6, Slc24a3, Slc25a12, Slc25a4, Slc4a3, Slc8a2, Slc9a7, Slitrk3, Slitrk5, Smpd3, Snap25, Snap91, Snn, Sntg1, Sorbs2, Sorcs3, Specc1l,
Spock3, Sptbn2, Srd5a1, Ssx2ip, St6galnac5, St8sia3, Stk26, Stmn2, Styk1, Sub1, Sucla2, Susd4, Sv2b, Sv2c, Syn1, Syn2, Syngr3, Synj1, Syt1, Syt5, Tac1, Taf9, Tagln3, Tbc1d9, Tcaf1,
Tenm1, Tesc, Thoc7, Thy1, Tmeff1, Tmem120b, Tmem158, Tmem268, Tmem35a, Tmem45a, Tmem70, Tmod1, Tmod2, Tpbg, Tpd52, Tpd52l1, Tpgs2, Tspan13, Tspyl1, Tspyl5, Ttc9, Tusc3, Ube2n, Uchl1, Uchl3,
Ulk1, Uqcrc2, Uros, Usp25, Vdac1, Vldlr, Vsnl1, Wasf1, Wif1, Xk, Ypel1, Ywhah, Ywhaz, Zmat4
